Organism: Homo sapiens
Source: Enrichr library L1000 Kinase and GPCR Perturbations
Set type: genes differentially expressed after knockdown, knockout, mutation or overexpression of the named gene
Resource: https://clue.io/

Up-regulated or higher (300):
EFNA2, TBX1, AP5Z1, LFNG, CDKN2D, CA5B, PLA2G2F, ZNF408, H4C13, RPLP0, EIF2AK1, RGS11, PCDHGA3, SLC12A4, HCRTR1, CROCCP3, GNAO1, RAI1, ABCD1, THAP3, PRX, CSDC2, SYNJ2, LOC145678, OR10H2,
KIAA0753, VSX1, KCNQ4, HIVEP3, ABCC8, RBBP9, ABCB8, ASPHD1, HIC1, RING1, PCDHGA11, ST3GAL4, FKBPL, FOXL1, CACNA1F, SLC1A7, ZFHX2, PFKFB4, PEX16, IL1A, CUL7, KDM4A, SNTG2, RIC3, TLX3,
MC3R, SGCD, BEST1, APC2, CPLX2, UBE2D1, NFKB2, ZBTB22, KCNH1, CCT8L2, CAPN10, IL23A, NCAM1, BTRC, ABTB2, DMPK, ZPR1P1, MAD2L1BP, BMP3, MDM2, PIWIL2, DRD3, LOC100129648, ZNF419, S100A5,
PROZ, CCDC134, MAML3, TWF2, NHLH1, PLCB3, CNTN1, PRDM8, NPFFR1, CEACAM3, FGF18, IL36R, HOXD9, H6PD, MGAT3, SLC25A42, ZNF771, MOS, SARDH, CTAGE11P, PPIL6, MYT1, LAMA1, PEX10, EVI5,
KDM6B, TUT1, ECE2, TBXA2R, LINC03124, HACL2, WNT3, EXTL1, SLC5A2, DGKQ, MRPL41, DRD2, MAPK4, FOXC2, ZNF335, LOC284244, FLJ20712, UBIAD1, EVC, AAMP, SQSTM1, BMP8A, FLJ13224, PRDM9, SPAG11A,
GOLGB1, PLD2, BTNL3, NEUROG1, IGLV6-57, TNFRSF4, ASIC4, AVPR1B, KPNA6, YIF1B, PIN1P1, FDFT1, POMT2, RAB9BP1, EPB41L4A, MTNR1B, GNAT1, FBXL6, AVP, TCP11L1, LOC100131532, ARHGEF4, DHX34, SAMD14, LOC400084,
SAMD4B, SLC18A3, ATAD3A, GNGT1, GPR45, DKFZP434A062, GRK1, ZFTRAF1, GRIK5, JPH2, FOXD3, HES2, ATXN7L1, HCN2, IQSEC3, ERBB3, CBFA2T2, IKZF4, WHR1, SCN10A, CCAR2, NPHP4, OR2F1, CHRNA10, SEC14L3,
AXIN1, H4C7, SLC49A3, POU3F3, GRIN1, SCRT1, NT5M, PHLDB1, ROM1, ZBTB48, IDUA, GRID2, DOP1A, PITPNM3, PRDM11, PTCH2, DOC2B, PCDHB6, WDR45, SLCO5A1, ZNF550, NEIL1, NFYC, DISC1, HR,
SLC29A3, HEMK1, BRSK2, DNAJB12, NADK, AIRE, H2BC13, CYP2A13, UNC93A, ADM2, OMP, NMUR1, MYH15, JAK3, CCDC85B, FBXW10B, GPR25, UBR2, CRYGC, NCAPH2, ZNF446, STAT2, RER1, FGF23, CHRNA4,
PLCH2, TP53AIP1, FGF22, GPR37L1, EPO, KRT19P2, KRT3, SMAD6, ARSD, NPBWR2, KCNE1, TCP10L3, SEMA4G, GCKR, SHH, CNGB1, PSMD9, NTRK3, VAX2, IL1B, ARHGEF2, GIGYF2, TRBV10-2, CCDC40, KLHL22,
TRMU, SOX14, OLIG2, KCNC3, ZNF688, RELB, FGF8, CDH15, GPR173, TULP1, MYH13, CORO7, TLE6, C3orf36, SULT1A2, WNT6, NAGLU, SLC6A7, DCAKD, HYAL3, TECTA, FARP2, KCNC2, MASP2, SOAT2,
KANK1, CLDN11, MAPK8IP3, POFUT2, TBX10, GPR135, POU3F1, CFAP410, TEF, TRIM62, FAM66D, PODXL2, ASIP, LZTS1, GOLGA8G, ADRA1D, SMAD5-AS1, PDX1, HNF1A, CRYAA, GUCA1B, SMG7-AS1, CADM4, ALX3, WSCD2

Down-regulated or lower (300):
RPS27A, NUDT21, NUP188, LOC100130331, RPSA, RPS3A, GRIN2B, OR2B6, PIK3R4, RPL7, RFPL1S, TAS2R8, GLP1R, CYLC1, TOP3A, KIAA0087, XRCC3, SOX30, BUB1, GABRG3, PURG, PDPR, RAD51, TAF9B, RBMY2FP,
CALU, CEP72, KCNJ4, UMPS, ANKRD40, L2HGDH, TRPM3, ARHGEF15, TAS2R13, CTAGE1, PSORS1C1, RPS29, RPS18, NSUN7, EPS15L1, IZUMO4, TIMELESS, FAM224A, HTR2A, SLC25A31, ZBTB33, SLCO1B1, HTT, LYZL6, ATP6V0A2,
KRT38, CNTN6, TAS2R16, NEMP1, NUP50, MAGEB4, LOC441601, TCF3, LCOR, PSG11, AAK1, AURKA, PIAS1, CACTIN, VENTXP1, HEATR1, PROSER1, ADAM20, BRS3, WDHD1, AKAP4, ADAM5, CNKSR2, PACC1, QTRT2,
SHCBP1L, PHF24, LINC00837, NACA, CLEC1A, OTUD7B, RPS20, SLC4A5, WRNIP1, DDO, BAZ2A, EPPIN, NRF1, DBF4B, RPL5, TUBA8, RPS10, CDY1, RRH, CAMK2A, RPL27, H2AP, SCAMP4, ACRV1, BAHD1,
OR5I1, AMOT, SMARCD1, MLLT10, UBQLN3, P2RY1, GABRA1, ATXN3L, SUGP2, COL4A3, ZSWIM1, MED31, TCP10L, GMEB1, SPATA31C2, CCHCR1, RPS24, CYP3A4, IFNA5, CPSF6, TSBP1, NACA2, FARS2, RPS2, CSN2,
RPL9, DGCR11, SMIM2, LMAN1L, AUNIP, AMELY, DCAF1, ANKRD7, TAAR3P, NR2E1, IFNA2, AGL, IPO9, ATP5PD, OPA3, PIWIL1, GNL3L, PPP2R3C, LDHAL6B, ACTL7B, NMBR, RPS12, RAD51D, ACTG1, GTF2A2,
ATP2B3, IKZF2, ZCCHC4, PGRMC1, JPT2, THOC5, CEP70, LOC730227, OCLM, CHAF1A, POLR3F, LENEP, TIMM9, ZPBP, RORB, GEMIN2, PRPS1L1, TAPT1, ZC3H14, ATAD5, ZNF609, EDDM3A, ZNF460, ADAM19, CEP295,
TEP1, ADAM2, WDR59, PLK4, DTNB, PRKAA2, TAF4, HTR3B, SUMO2, MKS1, NUP85, BRDT, NDUFAF5, ZBTB7A, GSN-AS1, GPR22, DMC1, UBE3A, METTL2B, ELK4, PDS5A, QTMAN, NUP54, ODAD2, R3HDM1,
PRIM2, NOL12, CDX4, KRT35, RFC3, CNGB3, MAP7D3, ZNF493, ADAM18, SNW1, RREB1, LOC100288594, BIRC5, GOLGA6A, CDK2, GRIN2C, RAB28, METTL4, TAF1, ATG16L1, ATP6V1D, SLC19A4P, MKRN3, PREX2, N4BP2L2-IT2,
SYPL1, NUP205, GRK3, CCDC30, SPACA1, TCOF1, OR2B2, DIAPH2-AS1, KCNV1, MRPS18C, RAB3B, RPL32, GSG1, CEP43, PHF7, B4GALNT1, MAGOH2P, CBX1, RPL7A, IL12A, KIF5A, GPX5, OR2W1, CDH22, VPS13A,
LETM1, KRR1, SPATA1, RFC1, GAD2, VAC14, TUBG1, MLL4, SDHB, CLTC, HMGXB4, TBX6, TEX12, HSPA8, SUZ12, SLC5A7, RPAP1, PGS1, SCAI, ONECUT1, HTR1F, PNISR, LRRC40, RNASEH2B, CLOCK,
ACSBG2, RPS14, NCBP1, BTN1A1, MIA2, KCNJ6, TCP11, USP39, PKD2L1, ADAM3A, MORC1, CDC25A, ULK4, RPL41, ELAC2, ZNF484, SBNO1, TAS2R4, CRISP1, AQR, EZH1, TMEM109, PITPNB, HIF1AN, FOXJ3

Set: JAK2 knockdown 96h A375
